Organism: Homo sapiens
Source: Enrichr library HDSigDB Human 2021
Set type: gene signatures collected for Huntington's disease research
Resource: https://www.hdinhd.org/

Genes (166):
ABHD15, AHI1, ANKRD37, ANLN, AQP11, ARGLU1, ARX, ATAD2, ATP1B3, ATXN7, AUH, AZI2, B4GALT2, B4GALT6, BASP1, BCL6, CA13, CASP1, CCNA2, CCND2, CDC27, CEBPD, CEP83, CEP97, CHIC2,
CHRFAM7A, CHRNA7, CISD1, CLCN4, COQ10A, CRBN, CREM, CRIPT, CYLD, DACT1, DCLRE1B, DLL1, DSN1, EAF2, EGLN1, ELL2, ERCC5, ESYT1, ETV5, FAM13A, FHDC1, FRMD5, FTH1, FTL, GAB1,
GCLC, GCLM, GFPT1, GGPS1, GLS, GNG7, GPR39, HECA, HECTD2, HELLS, HHEX, HIVEP1, HNRNPDL, HTT, IRF2BPL, IRS1, JAK2, KCNN3, KDM4C, KLHDC9, LACTB2, LNPK, LPAR6, MAGEE1, MAP1LC3B,
MAP1LC3B2, MAP3K2, MBD5, MED21, MFSD6, MLLT3, MN1, MOV10L1, MYO5A, MYO5C, NAIP, NAP1L2, NAP1L3, NFATC1, NFE2L2, NHLRC3, NIBAN1, NPTX1, NR2C2, NUMBL, OCLN, OGFRL1, PANK1, PAPOLG, PAPPA,
PCGF5, PCYT1B, PDE4D, PHOSPHO2, PIP4P2, PIR, PPP3R1, PPP4R2, PRNP, PRRT2, PSEN2, RIPK2, RIPOR3, RNF152, RNFT1, RPGR, RPLP1, RPS6KA6, RTN4, RUMY1, RUMY2, RUMY3, RUMY4, SASH1, SAYSD1,
SDCBP, SEC62, SECISBP2L, SERPINB8, SGPP1, SGTB, SH3BGRL2, SLC17A5, SLC25A26, SLC25A27, SLC31A1, SLC7A11, SLFN11, SLFN13, SMAD2, SMC2, SMIM14, SNAPC3, SNTN, SQSTM1, SREK1IP1, SYNJ2, TBC1D15, THAP11, TMT1B,
TP53I13, TRAPPC8, TRIM16, TRIM16L, TSC22D3, TSHZ1, UBA6, UEVLD, ULK2, UQCRB, VEPH1, VRK2, WASHC2A, WASHC2C, XRN1, ZDHHC14

Set: Genes Down-Regulated In HD Neurons Treated With ZFP-A Vs Control GSE127821
Study: GSE127821
